Organism: Homo sapiens
Source: Enrichr library Drug Perturbations from GEO
Set type: genes differentially expressed after treatment with a drug or compound
Resource: http://www.ncbi.nlm.nih.gov/geo/

Up-regulated or higher (399):
ATP2B1, ANKRD28, LOC100289109, LOC100268168, CCN6, C3orf80, SNX9, SNPH, NR4A3, INHBE, HOXC9, CTHRC1, LOC154761, ARIH2OS, CELSR3, STEAP1B, TMEM217, OSBPL6, DHRS3, TGIF1, ANXA1, MAB21L3, CEMP1, PEX5L, HERPUD1,
KLF6, AGPAT4, SYNGR3, LOC158863, SYCE3, WWC3, IL12B, CARF, GPT2, LOC283278, MMP21, KDM6B, CEBPG, PYCR1, LOC100128868, LZTS3, LONRF1, RRAD, AARS1, H1-0, MARS1, ABCB4, DNAJB5, TMEM8B, TCTN1,
WDR25, CCDC144BP, FUT1, FOSB, ZFAND2A, CRTAM, CDC14B, CHST6, CDC14C, ACKR1, TSC22D3, LINC00662, GNA14-AS1, RGS2, TCP11L2, PLPP1, GARS1, FAM114A1, TUBE1, SESN2, NECTIN3, SOCS2-AS1, KLF4, ZDBF2, OCR1,
EGR2, MYH1, SLC7A1, OOSP2, LOC100288221, PHLDA1, SPATA17, ERC2, EGFEM1P, H2BC11, FKBP14, CARS1, CA3, G0S2, SDF2L1, HCAR3, TP53INP2, H2BC17, CD24, MIA2, CEBPA, ZBED3-AS1, CCL5, SLC43A1, IFRD1,
LINC00323, EXD1, JAZF1, CYP2R1, NHSL2, POPDC2, TJP2, CXCL8, IL23R, SYNPR, RNASE4, LPP-AS2, PHKA1-AS1, REG1B, FILIP1L, STEAP1, DNASE2, RAPGEF2, MAP1B, FGF7, MPIG6B, DNAJB11, ETV5, OR2W1, MANF,
LOC441124, NAA80, CLBA1, IL4, LINC01012, TCF24, LOC100507547, EVI2A, HORMAD1, GAB2, TAMALIN-AS1, PNPLA8, SLC3A2, NDFIP1, TEX101, PTHLH, SIAH2, ZBED3, PNLIPRP3, WNT5A, VEZT, SRRM5, KLHL32, PAX6, NUDT9P1,
CEBPB, RGCC, XCL1, HTR1A, PAK3, CSTA, CDH18, C7orf57, LINC00597, RASGRP1, LINC00656, TECRL, HSPA13, GSTA4, DNAJC12, SEMA3D, SUCNR1, FAM107B, FICD, KLHDC9, MLF1, NFIL3, LOC100507501, CBS, RAG2,
LOC286058, MAK, PRXL2C, IFNA8, CBLB, ATF5, RFX2, LMO4, EFNA3, NHSL1, ZBTB32, TM6SF1, FKBP2, DGKI, LBH, IL40, NFE2L1, LOC100128727, SARS1, RASL10A, CDY1, MTMR11, IL12RB2, FAM106A, ERC2-IT1,
CERNA1, CYP24A1, SERINC5, AGTR2, VLDLR-AS1, WARS1, ARHGAP42, HABP4, ANTXR2, C19orf73, CCN1, TESK1, LOC84214, LIF, NRCAM, TBL1Y, S100A10, LOC100287387, SLC7A5, CCL4, DDIT3, BEX2, SEC24D, CIMAP1C, FRY-AS1,
LHFPL6, ATF4, ZNF575, RAB38, CR1L, TMEM267, ENPP2, TOX2, CAMTA2, MXI1, FGD6, FBXL8, LOC101927766, ZNF165, C4orf36, DNAJC6, CCPG1, SMPDL3A, NIBAN1, WDR19, MAMDC4, DDAH2, CRELD2, ZBTB8A, EIF4EBP1,
LOC100506216, ASNS, TTC39B, VIM, LINC00682, TMEM231, NBR2, LOC286367, YPEL5, SLC35G2, CBX4, NR4A2, MEF2B, FERMT2, LRRC31, FYN, STIMATE, DNAAF1, STC2, LOC100130278, AHNAK, LOC145694, CD160, CHL1-AS2, NR4A1,
IL18RAP, VLDLR, CBX8, PIERCE2, MYADM, FOS, GLI1, APTR, CD55, MIR22HG, TGFBR3, TUBA1A, DACT1, HAX1, TES, XPOT, HYOU1, DNAJB9, CD200, PRO1596, KLF5, PHGDH, LOC100287497, FOSL2, ZFP69B,
FNDC11, SLC6A9, DNM1P46, PLAC1, TSLP, RAB39B, TMEM140, FAM174B, COX19, ODAD4, DDIT4, ENDOD1, NAMPT, PLK2, SERPINE2, PSAT1, GADD45A, HSPA5, GPAT3, SLC38A2, SYTL1, NUCB2, CD5L, DSC1, ANG,
LOC400692, DLGAP2, RABGAP1L, DLG3, RAB11FIP1, LOC338620, WIPI1, PCK2, CATR1, SLC1A5, RHEBL1, ACOX2, PTGS2, CRIP2, NCKAP5, CTH, PPP1R15A, MTHFD2, ATP2B1-AS1, MBD6, MATCAP2, SH2D3C, GBP2, PPM1M, H2AC6,
TRIB3, GABRA6, IFNG, XCL2, BAMBI, CRY1, FOSL1, IBTK, EDEM1, CALCRL, MLXIPL, PRNP, ZCWPW1, NTN4, PLEKHA7, ESRP1, ATF3, NIM1K, CFAP54, BSPRY, LRRC4C, RPS2P45, CRACR2B, GJB6, PTPRT,
DENND5A, LOC100506563, LMNA, RAPGEF4, BEND2, MATN1-AS1, JMY, PRSS16, CHAC1, DAAM1, SLC7A11, LOC100506014, SLC47A2, SNAI2, ALDH1L2, VEGFA, TAC1, LOC439911, PGGHG, PDCD1, SGPP2, CRELD1, ZSCAN12P1, TNIP3

Down-regulated or lower (201):
ABI3 ACMSD ADGRG7 ALDH3A1 AMD1 AMPD3 ANKLE1 ANKRD34A APELA AQP11 ARHGAP27 ASB2 ASH1L-AS1 ATXN8OS BCL7A BHLHE41 BRINP3-DT BTG2 C14ORF184 C8orf48 CAVIN4 CBFA2T3 CCL15-CCL14 CCL25 CCNE2
CCNT2-AS1 CCR1 CCR4 CCR6 CCR8 CD28 CDK5R2 CFAP95 CHRM1 CHST15 CIMIP2A CIPC CLEC14A CLLU1 CMKLR1 CPEB2-DT CPNE5 CRYGN CSF2RB CSMD3 CT45A3 CTSL CXCR3 CYP4F30P CYP4X1
DCDC2B DDX5 DEFB108B DGCR5 DHCR24 DISC1 DNAJA1 DNAJB1 DOC2B EFCAB3 EXOSC4 FAM111B FAM138C FAM30A FCRL4 FEN1 FJX1 GADD45B GAFA1 GAL3ST2 GAPDHS GEMIN4 GIMAP1 GIMAP4 GIMAP6
GIMAP7 GIMAP8 GJA1 GPR34 GPR82 GRAP GRAP2 H1-5 HBD HHEX HIC1 HIGD1B HMX2 HPDL HPX HSPA1A HSPA1B HSPA2 HSPA8 HSPH1 HYAL6P ID3 IRGM JCHAIN JUNB
KBTBD4 KCNN4 KRTAP9-3 LCN6 LDLRAP1 LGALS2 LINC00314 LINC00887 LINC01242 LIPE-AS1 LOC100130992 LOC100131053 LOC100287241 LOC100287289 LOC100288781 LOC100506286 LOC100507073 LOC100507534 LOC100509533 LOC100510009 LOC100510557 LOC101927286 LOC101927292 LOC101927359 LOC101927616
LOC101927746 LOC101929319 LOC146795 LOC157503 LOC285768 LOC400541 LOC400768 LOC647323 LOC729680 LOC730631 LRRD1 LRRTM4 MACC1 MARS2 MAT2A MLNR MMRN1 MORN5 MPDZ MROCKI MS4A1 MS4A7 NID2 NLRP6 OR5V1
OXTR P2RY14 PDE6H PF4V1 PGM5P1 PHF23 PIK3CG PIK3R6 PLD5 PML POLR1G PPIF PRDM10 PRMT7 PRSS1 RARRES2 RBM12 RHOBTB2 RHOU RNASE6 RPE65 RRS1 SASH3 SCART1 SCGB1D1
SDR16C5 SERPINA4 SERPINB4 SLC25A41 SNAI3 SNORA78 SPARC SPP2 SSX7 ST7-OT4 STK24-AS1 STPG4 SUV39H2 TENT5C TEX36-AS1 TFEC TGFBI TRPC5 UBD UMODL1-AS1 WDCP ZC3HAV1L ZNF480 ZNF549 ZNF732
ZNRF2P1

Set: thapsigargin 446378 human GSE19519 sample 3236
Study: GSE19519
